BRD-K72883421_4-(5-(3-(trifluoromethyl)phenyl)-1,2,4-oxadiazol-3-yl)benzoic acid WFM1.19E_HT29_24.0_h_10.0_um
Homo sapiens, Harmonizome dataset LINCS L1000 CMAP Signatures of Differentially Expressed Genes for Small Molecules

Set type: small molecule perturbation
Association: gene-small molecule associations by differential expression of gene following small molecule perturbation
Measurement: gene expression by L1000 assay

Increased expression (36):
BEX1, H1-0, CDK6, GLUL, RGS2, TCFL5, GAS1, CES1, SRPX, SERPINB2, DHRS2, ETS2, NRN1, HSD11B1, GATM, DSP, PLAC8, AQP9, FUS, ANP32E, S100A8, SCML1, 1060P11.3, ECM1, GGH,
SORBS3, AZGP1, PLAGL1, KRT4, CXCL12, SERPINA5, PSMB8, PDIA3, PHLDA1, SCGB2A2, PDLIM2

Decreased expression (40):
- ADCY2 (adenylate cyclase 2)
- AKR1C1 (aldo-keto reductase family 1 member C1)
- AKR1C2 (aldo-keto reductase family 1 member C2)
- ARPP19 (cAMP regulated phosphoprotein 19)
- ATP2B1 (ATPase plasma membrane Ca2+ transporting 1)
- ATP9A (ATPase phospholipid transporting 9A)
- CCDC86 (coiled-coil domain containing 86)
- CD24 (CD24 molecule)
- CKS2 (CDC28 protein kinase regulatory subunit 2)
- CLU (clusterin)
- CRYAB (crystallin alpha B)
- CX3CR1 (C-X3-C motif chemokine receptor 1)
- CXCL14 (C-X-C motif chemokine ligand 14)
- EIF5A (eukaryotic translation initiation factor 5A)
- EIF5B (eukaryotic translation initiation factor 5B)
- ENC1 (ectodermal-neural cortex 1)
- EZR (ezrin)
- FTH1 (ferritin heavy chain 1)
- GJA1 (gap junction protein alpha 1)
- GPX3 (glutathione peroxidase 3)
- GULP1 (GULP PTB domain containing engulfment adaptor 1)
- HSPA8 (heat shock protein family A (Hsp70) member 8)
- HSPH1 (heat shock protein family H (Hsp110) member 1)
- KRT20 (keratin 20)
- LIMCH1 (LIM and calponin homology domains 1)
- MICAL2 (microtubule associated monooxygenase, calponin and LIM domain containing 2)
- MYLK (myosin light chain kinase)
- NAT1 (N-acetyltransferase 1)
- PFDN4 (prefoldin subunit 4)
- SLC24A3 (solute carrier family 24 member 3)
- SLC2A5 (solute carrier family 2 member 5)
- SOSTDC1 (sclerostin domain containing 1)
- SST (somatostatin)
- SULT1C2 (sulfotransferase family 1C member 2)
- TCTA (T cell leukemia translocation altered)
- TFPI2 (tissue factor pathway inhibitor 2)
- TMEM100 (transmembrane protein 100)
- TMEM131 (transmembrane protein 131)
- TXNDC9 (thioredoxin domain containing 9)
- VAMP8 (vesicle associated membrane protein 8)
